Gene list: PTTG1 siRNA GSE48928 mcf7:346
Species: Homo sapiens
Database: Enrichr library MCF7 Perturbations from GEO
Study: GSE48928
Set type: genes differentially expressed in MCF7 cells after a perturbation
Resource: http://www.ncbi.nlm.nih.gov/geo/

Up-regulated or higher (284):
POMGNT1, H2AC19, MSMB, H2AC21, CTSA, HECW2, ID3, TSPAN5, GOLT1A, RASEF, RAB22A, BTG1, DHRS3, SRGAP1, ZCRB1, CITED2, CYB5R1, ABAT, SLC22A5, TRIB1, TXNIP, TUFT1, TENT4B, SNORD16, TFF3,
BTC, MKNK2, GDF15, PDLIM3, H4C8, AMTN, NDRG1, ALDH1A3, HERC5, NCF2, TUBA4A, H2AC18, ITGAV, STX3, MAOA, KIF12, CCBE1, DESI1, SERPINB8, SLC35D2, LATS2, KLF2, H2AC20, TGFBI, GPRC5A,
CLDN1, RUBCNL, BCL2L13, SAT1, TP53INP2, ATP2B1-AS1, EDN1, SNORA12, SUSD3, STON1, CLIC6, COL21A1, C19orf33, IMMP2L, PIK3R2, ACKR2, MIDN, HLA-DRB1, GPR137, ABTB1, PPARG, PDCD4, RHOD, YPEL5, TSKU,
FTH1P3, PINK1, RASGRP1, AOC4P, CEMIP2, TRAFD1, AOX1, NABP1, STK38L, NAT9, IER3, SPNS2, TAP1, ITM2A, FXYD4, NMRK1, ABTB2, RGL1, EPAS1, LACTB2, GLS, GUCD1, GULP1, CREB3L2, ASCL1,
CDC34, GNS, PSAP, TRIM2, DNAJC12, TFPI2, WBP2, CARD19, SYNGR3, RFTN1, LYPD3, ITGAM, NUPR1, OLFML3, RND1, LINC01291, NRAD1, SLC2A1, TMC4, ISG20, CST6, ATOX1, CNST, ETFDH, NFKBIA,
CD99L2, PAPLN, TRAPPC6A, SELENOM, GCNT3, CITED4, INHBB, MGLL, CHPF, UBD, UBE2H, AKR1C3, SLC2A6, PPP1R15A, AMHR2, ZSWIM8, MICB, PTDSS2, B4GALT1, PRSS8, RASD1, CAPN15, ANXA3, ZSWIM4, ANXA1,
IRF1, PLD1, CLIC3, H2BC6, ADIRF, TNFRSF12A, RABAC1, WIPI1, SAMD9, KLF6, RRAS, ITGA5, H2BC21, ZDHHC7, STC1, SLC71A3P, BSDC1, RHOF, ITPK1-AS1, KAZALD1, ATOSB, NEDD9, LRRFIP1, NFE2L1, HLA-DRB5,
BMERB1, RELB, CPQ, PLA2G4C, PITRM1, DNAAF11, BMS1P1, MST1R, YPEL3, MAP3K13, AKR1B10, PTPN21, SDCBP, LXN, BCAR3, H3C4, HSPB8, CEACAM6, BHLHE40, PAM, RNF103, ATP6V1G1, TCIM, BATF, TRIM47,
KLF13, TNS3, MIR639, LOXL4, TFPI, BCAS1, GFUS, ARHGDIB, BAIAP2L1, DORIP1, CRY2, HMOX1, H2AC8, S100P, UBE2E2, LMCD1, VSIG2, TNIP1, CA2, CBLB, A4GALT, QPRT, TFF1, NAGPA, GLDN,
PLA2G10, DUSP19, MALL, ITCH-IT1, CALCR, TENT5A, BRI3, HSH2D, CUEDC1, RAMP2-AS1, BCYRN1, MXD4, GPNMB, SNORD13, IFNGR1, ABCA1, ERP27, SQSTM1, MUCL1, RDH10, ORMDL3, OTULINL, COXFA4L3, MFGE8, R3HDM4,
DENND11, CXorf38, GPRC5C, CEMIP, SPINK1, OPN3, DDIT3, ANKRD33, PAPSS2, CAPN13, PLEKHA1, S100A9, SC5D, FGD3, NOCT, FBXO32, BCAS3, RAI14, ELF3, FBXL15, LYN, OPTN, PRSS22, WWC1, APOD,
CHST12, NME4, TMEM140, LPXN, UROS, CAVIN1, RGS16, LOC100128288, KRT13

Down-regulated or lower (316):
ABCB10, ABCE1, ADAMTS19, ADCY9, AFAP1L2, AFF4, ANAPC13, ANAPC15, ANKRD27, ANLN, ARF3, ASB13, ASF1B, ASPM, ATAD2, AURKA, AURKB, AZIN1, B4GALNT1, BAG3, BARD1, BIRC5, BLMH, BMI1, BRINP3,
BTBD1, BTF3L4, BUB1, BUB1B, C12orf60, C1orf56, C2CD5, C4orf46, C5, CBX1, CCDC136, CCDC83, CCNA2, CCNB1, CCNB2, CCND1, CCNF, CCP110, CD164, CDC20, CDC25A, CDC25C, CDC42SE1, CDC45, CDC7,
CDCA2, CDCA3, CDCA5, CDCA7, CDCA8, CDK1, CDK2, CDKN1B, CDKN3, CDT1, CENPA, CENPE, CENPF, CENPK, CENPM, CENPN, CENPU, CENPW, CEP55, CHEK1, CKAP2L, CKS1B, CMTM6, CNOT6, COL26A1,
COL4A5, COX20, COX7B, CTDSPL2, CTNNAL1, DANCR, DCBLD2, DCP2, DCPH1, DDIAS, DDX21, DEK, DEPDC1, DHRS13, DHRS4-AS1, DKC1, DLGAP5, DMKN, DNAAF3, DNAJC22, DNAJC9, DPYSL2, DSCC1, DUSP5, DYNC2I2,
E2F2, E2F7, EFEMP1, EFNB3, EGR1, EIF4EBP2, EIF4G2, EXOSC8, FANCE, FANCG, FANCI, FBN2, FBP1, FBXO5, FDXACB1, FEN1, FIGNL1, FKBP5, FLOT1, FOXM1, FUBP3, GINS2, GMNN, GMPS, GNG4,
GOLPH3, GPSM2, GTSE1, H1-0, H1-10, HAUS1, HAUS4, HAUS7, HAUS8, HDIP1, HELLS, HIRIP3, HJURP, HMGB2, HMGB3, HMMR, HNRNPA0, HNRNPA1, HNRNPA1P10, HNRNPA1P33, HNRNPH1, HPRT1, IFT25, IL17F, ISL1,
ISOC1, ITGB3BP, ITPRID2, JPT1, KCTD3, KHDRBS1, KIF11, KIF14, KIF20A, KIF20B, KIFC1, KNSTRN, KNTC1, KRT6A, KRT6C, KYNU, LBR, LGALS7B, LMNB1, LNP1, MACROH2A2, MANF, MCM10, MCM2, MCM5,
MCM7, MDC1, METAP1, MIR1228, MIR375, MIS18A, MIX23, MLKL, MOB4, MPHOSPH9, MRGPRX4, MRPL33, MT1A, MT1F, MT1X, MT2A, MTHFD1, MTMR11, MTMR4, MTPN, MTREX, MXD3, MYB, NCAPD2, NCAPG,
NDC80, NEURL1B, NR2F2, NRAS, NSMCE4A, NUF2, NUP88, NUSAP1, OSBPL11, OSTF1, OXCT1, PABIR2, PAPOLA, PBK, PCP4, PFAS, PHF19, PHF5A, PHGDH, PIMREG, PKMYT1, PLK4, PLPBP, PMP22, POC1A,
POLD1, POLE2, POP4, PPP1CC, PPP3CA-DT, PRC1, PRIM1, PRIM2, PRPS2, PRR11, PRRC2C, PRRT2, PSRC1, PTGER2, PTGES3, PTGR1, PTTG1, PTTG3P, PYGL, QDPR, RACGAP1, RBBP7, RBIS, RIMOC1, RIPK2,
RIPPLY3, RMI2, RNA28S5, RNASEH2A, RRM1, RRM2, RUMY4, S100A2, SACK1D, SEPTIN3, SERTAD4, SGO1, SH3PXD2A, SHISA2, SINHCAF, SIVA1, SKP2, SLC27A3, SLC35F5, SLC39A6, SLC6A6, SNORD52, SNRNP40, SORD, SPA17,
SPC24, SPIN4, SPMAP1, SRD5A1, STIL, STT3A, SULF1, SYPL1, SYTL5, TATDN1, TBL1XR1, TCEA1, TCEA3, THAP12, THBS1, TK1, TMEM14A, TMEM258, TMSB15A, TMSB15B, TMT1A, TMT1B, TOP2A, TPX2, TRIM16L,
TROAP, TTK, TYMS, UBE2C, UBE2Q1, UBE2T, UQCRBP1, UQCRC2, UTP18, VRK1, WDR26, XRCC5, YWHAE, ZNF280D, ZNF519, ZWILCH
